BRD-M73371355_R(-) Apomorphine hydrochloride hemihydrate_MCF7_6.0_h_10.0_um
Homo sapiens, Harmonizome dataset LINCS L1000 CMAP Signatures of Differentially Expressed Genes for Small Molecules

Set type: small molecule perturbation
Association: gene-small molecule associations by differential expression of gene following small molecule perturbation
Measurement: gene expression by L1000 assay

Increased expression (26):
BEX1, HSPD1, SELENOP, TAF10, UCP2, TACSTD2, KDM5D, EIF1AY, TENT5A, HOXC6, TCN1, RPS11, TSPAN8, PHACTR2, ANXA3, STUB1, TFF1, CST3, PLSCR1, TIMP2, 1060P11.3, ANXA5, ADAMTS1, BLTP2, BST2,
DDX3Y

Decreased expression (25):
- PRUNE2 (prune homolog 2 with BCH domain)
- ISOC1 (isochorismatase domain containing 1)
- RGS1 (regulator of G protein signaling 1)
- ADAMDEC1 (ADAM like decysin 1)
- A2M (alpha-2-macroglobulin)
- PDE4B (phosphodiesterase 4B)
- TMEM158 (transmembrane protein 158)
- EFNB2 (ephrin B2)
- RTN1 (reticulon 1)
- CYTIP (cytohesin 1 interacting protein)
- AQP1 (aquaporin 1 (Colton blood group))
- FN1 (fibronectin 1)
- RGCC (regulator of cell cycle)
- VEGFA (vascular endothelial growth factor A)
- CD44 (CD44 molecule (IN blood group))
- XIST (X inactive specific transcript)
- KRT15 (keratin 15)
- EMP1 (epithelial membrane protein 1)
- NVL (nuclear VCP like)
- IGKV4-1 (immunoglobulin kappa variable 4-1)
- CAV1 (caveolin 1)
- PRKX (protein kinase cAMP-dependent X-linked catalytic subunit)
- H1-2 (H1.2 linker histone, cluster member)
- HOXD1 (homeobox D1)
- PAFAH1B1 (platelet activating factor acetylhydrolase 1b regulatory subunit 1)
